# sulfadimethoxine-7400

Organism: Homo sapiens
Source: Harmonizome dataset CMAP Signatures of Differentially Expressed Genes for Small Molecules
Set type: small molecule perturbation
Association: gene-small molecule associations by differential expression of gene following small molecule perturbation
Measurement: gene expression by microarray

Increased expression (98):
ACAD10, ACADS, ACE, APBA1, APOA4, AVPR1A, BAHCC1, BCL2L11, BDKRB1, BIRC7, CAMTA1, CASP1, CD40, CD58, CEACAM7, CHAC1, CLCA1, CLDN11, COL8A1, CSHL1, CYP7B1, DCTN1, DDR1-DT, DIMT1, DNAH17,
DPF3, EDN1, ENTPD7, ERAP1, FBXW7, FOXN3, GYPB, H4C6, HEG1, HEMK1, HOXA1, HRK, HTR1D, IGFBP5, IL1RAPL2, IL6, KCNJ5, KIF13A, KMT5A, LIMD2, MAG, MAPK8IP1, MATN3, MDFIC, MFAP3L,
MLX, MYOF, NAALAD2, NCOR2, NLGN1, NNMT, NRF1, OGA, PAFAH2, PAK4, PDGFB, PDS5A, PLEKHO2, PLK4, PLSCR1, POMT2, PPP1R3D, PRO2964, RAB3GAP2, RAD52, RBM48, RCE1, RCN3, RPL7, SCD,
SEMA7A, SHISAL1, SLC35C1, SNX1, SOX4, SPSB3, SRSF5, STAB2, TBCD, TMEM259, TMT1A, TRAF2, TRAPPC13, TTC12, TTLL1, UBE3A, WHRN, ZBTB22, ZBTB7A, ZNF222, ZNF276, ZNF280A, ZZEF1

Decreased expression (96):
AAAS, ABTB2, ACTR3B, ADGRG2, AGMAT, ALKBH1, ANKZF1, APOL6, ASPSCR1, ATP10D, B4GALNT1, BAG4, BCKDHA, BCL9, BRAF, BTBD8, C1orf159, CCNT1, CD79B, CDH7, CLEC16A, CNNM4, CRELD1, CTSK, CWF19L1,
DCAF10, DCAF13, DNAJC28, ELOVL4, EN2, EPHA4, FKBP10, FLCN, FSTL3, GAREM1, GNL1, GRWD1, GSTA3, GTF3C5, H2AC14, H2BC17, H3C1, HERC3, HOMER2, HSD17B2, IFI35, IFI6, IPO8, IPPK, IQCC,
KPNA5, KYAT1, LOC202181, MANBA, MAP4K2, MCM9, MED15, NAG18, NECTIN2, NINJ1, NR1H3, NT5M, NUDT11, PEX26, PGAP1, PLCD1, PLEKHA6, POLL, POLR3D, PPP2R3B, PRKAA2, PTGES2, RAB20, RAB4B, RCBTB1,
REPS2, RIN1, SCN8A, SERPINI1, SLC22A4, SLC9A1, STAC, STAG3L4, STIM1, STX1A, TEP1, TGFB3, TGFBI, TIMP4, TNNI3, TRAF6, TTC31, USP5, VLDLR, VPS33A, ZFHX2
